Set: PITX2
Species: Homo sapiens
Database: Harmonizome dataset CM4AI KOLF21J CRISPRi Gene Perturbation Atlas
Description: paired-like homeodomain 2. This gene encodes a member of the RIEG/PITX homeobox family, which is in the bicoid class of homeodomain proteins. The encoded protein acts as a transcription factor and regulates procollagen lysyl hydroxylase gene expression. This protein plays a role in the terminal differentiation of somatotroph and lactotroph cell phenotypes, is involved in the development of the eye, tooth and abdominal organs, and acts as a transcriptional regulator involved in basal and hormone-regulated activity of prolactin. Mutations in this gene are associated with Axenfeld-Rieger syndrome, iridogoniodysgenesis syndrome, and sporadic cases of Peters anomaly. A similar protein in other vertebrates is involved in the determination of left-right asymmetry during development. Alternatively spliced transcript variants encoding distinct isoforms have been described. [provided by RefSeq, Jul 2008] (NCBI Entrez Gene Database, 5308)
Set type: gene perturbation
Association: gene-gene perturbation associations by differential expression of gene A following perturbation of gene B
Measurement: gene expression by RNA-seq

Increased expression (305):
PIGZ, GPRC5A, PARVG, TSPAN8, NLRP3, AMH, CCER2, PDCD1LG2, UBXN10, LTF, KCTD4, DRD3, LOC390937, AMBP, BTLA, PKD1L1, SCT, ZMYND15, CD226, SLC23A3, CD28, CFAP100, CFAP276, FXYD3, USP26,
TPH1, NPM2, CCDC38, LORICRIN, SLC10A6, CPLX1, IRAG2, LRRC14B, CXorf65, SPACA1, MILR1, NANOS3, CCNB3, HMX1, SCN2B, FAM187B, SOX1, PDE6C, RTP3, NAPSA, ENAM, MPP4, SLC6A4, NHLRC1, SPINK13,
CHRNG, CTRC, CCL5, KCNJ9, GMFG, GNG13, RGPD4, SLC28A2, C8orf74, CLEC5A, PRSS36, LACTBL1, MEIKIN, PTGFR, STRA8, S100A1, GDNF, ASB17, TUBB1, SSTR5, KRT78, PBOV1, C12orf71, OR5V1, ADGB,
TNFSF10, HLF, OR9H1, EIF2S3B, MT4, OTOA, C3AR1, ST6GALNAC2, STX11, FMO1, SAG, GC, OR52E6, TBX10, KL, CPHXL2, CLXN, OR1R1, SPMIP10, LITAFD, LOC124900467, LOC124903372, H4C14, MYMK, POU2AF2,
TUBB8B, SEPTIN12, CIROP, DIPK2B, NDP, TARM1, OOSP1, OR8D4, C3orf80, CLIP4, PTGDR2, PANX3, PCDHB10, SECTM1, HDC, FABP9, NTRK1, GJA4, GJA3, CKM, LIX1, UTS2, CNTFR, MS4A13, TBX5,
TBX3, SH3TC1, GZMM, OR2A12, SIM2, LRIT3, CYP3A4, CATSPER1, KRTAP10-10, TESPA1, NUTM2A, UTS2B, NUTM2F, KLK3, TBC1D21, TMIGD2, KIF4B, IGF2, USP17L2, SCNN1D, NYX, SNTN, PPY, TRIM7, PRSS33,
TRPM2, APOL6, GPBAR1, CYBB, KCNC2, EBF2, CPA3, TNNI3K, DNAJB13, C11orf16, HPX, ERICH6B, CYP2A6, FBXO39, ALAS2, SPATA31C2, THBD, KRT13, CPSF4L, DHH, MAB21L3, CLEC4C, CPA2, LGALS12, HES2,
ANXA2R, EOMES, LGALS9C, AMIGO3, LMX1A, NFE2, CD3D, CORIN, GRM2, MEIS2, ART1, CFAP57, IL23R, BTBD19, RIIAD1, TTC24, RNASE1, NPY2R, NEUROD2, EPPIN, PADI3, NKX6-2, ERVV-2, MMP10, GPR179,
IL17B, ADRA1B, SERPINB2, CCNO, ASCL1, RNF148, CHRDL2, ASCL5, RGPD1, NPAP1, PCDHGA1, CHMP5, EIF3A, SH3RF2, ZNF529, SCN4B, EBI3, ENTPD3, REEP5, STRN3, RBM14, ANO3, FBXO31, RAB11FIP5, PLEKHM3,
GRTP1, RAB4A, RNF144A, FREM3, NUP50, MRPS27, DRC2, TPRN, TOP3A, MPZ, SMKR1, ACADVL, C21orf58, PRPSAP2, ANAPC2, EIF4EBP3, ZC3H11A, KRTAP13-4, CLEC4G, LRRC38, C8orf88, EMX1, H4C3, MIEF1, COG8,
MACO1, HTR2B, SLC17A8, PAIP2B, NMU, SPTAN1, DLX4, KCNH4, FADS6, ITIH6, NOL4L, NCKAP5L, TIPIN, ARHGEF18, ALKBH2, CYP27A1, GCLM, PBX1, EGR2, WASHC2C, CRNKL1, MRPL55, MAP3K9, RPS19, ZSCAN29,
MEX3B, HPSE, CCKBR, NUDCD3, RAB39A, PSD, SNRNP200, RPL4, TIMCC, PRRC2A, PHGDH, SSR1, ATXN7L1, C7orf25, KIF13A, CKAP2, ANAPC4, GSTM3, RWDD4, LOXL2, MRPS16, DHCR7, TMEM253, LAMTOR1, PTPN11,
HSPA9, NLGN3, ZFPL1, ARHGDIA, SVIP

Decreased expression (118):
WBP2NL CA9 UFSP1 ILDR2 SLC46A3 PTX3 VSTM2B PECAM1 ATOH7 LHX6 ZNF534 LCT PRR15L RAI1 COLEC10 MAGED4 TTC29 TTC22 NOTCH2NLB SDR42E1 TMEM238L CITED1 LPIN2 ADAP1 PRR4
CTSO HSPB6 ANKRD55 ANGPT4 TMEM132E LIN9 ZNF138 OBSCN LY75 LGMN PDZD11 ZNF320 YIPF3 RPGRIP1 PYY APOBEC2 PCDHB16 MRPL40 WDR24 LRRC37A SORCS2 LRRC4C IPO13 GRAMD2A HTT
PLPPR2 LAMA2 RNF146 ZNF41 TOP1MT DYNC1LI2 TRDMT1 STK11IP CASP10 SIGIRR SLC35D4 COPS9 FSAF1 TAF1D SGK1 ZNF124 SOX7 PIERCE2 ZNF425 NSG2 TBK1 PLCH1 USP39 APBB2 LRIG1
CD164L2 ABLIM1 KLHL32 PALB2 CRY1 CCDC142 GXYLT2 FAM111A ARHGEF5 PUM3 STARD10 NASP ABHD17A DNAJA3 ANP32A EYS GNG12 ADAMTS16 PURG SGO1 C13orf42 NDNF TTI1 DMWD SLC25A42
PODXL2 HNRNPR TNFRSF8 TBC1D8B LRGUK HAPLN3 SERPINF2 BEST1 ZFP28 CHM NUDT6 GALNT2 VPS37C BIRC6 LIAT1 NAMPT BUB3 ERC1
